# CPC015 MCF7 24H-amsacrine-10.0

Organism: Homo sapiens
Source: Enrichr library LINCS L1000 Chem Pert
Set type: genes differentially expressed after treatment with a drug or compound
Resource: https://clue.io/

Up-regulated or higher (101):
- SMC1A (structural maintenance of chromosomes 1A)
- APOBEC3B (apolipoprotein B mRNA editing enzyme catalytic subunit 3B)
- ATXN2L (ataxin 2 like)
- PRKAG2 (protein kinase AMP-activated non-catalytic subunit gamma 2)
- VAMP3 (vesicle associated membrane protein 3)
- RFPL2 (ret finger protein like 2)
- CFH (complement factor H)
- CASP6 (caspase 6)
- CDKN2D (cyclin dependent kinase inhibitor 2D)
- NRP2 (neuropilin 2)
- CDC40 (cell division cycle 40)
- AMACR (alpha-methylacyl-CoA racemase)
- CTRB2 (chymotrypsinogen B2)
- FASTKD2 (FASTK mitochondrial RNA regulator 2)
- IL21R (interleukin 21 receptor)
- DDB2 (damage specific DNA binding protein 2)
- DGCR6L (DiGeorge syndrome critical region gene 6 like)
- GOLGA2 (golgin A2)
- FOXL1 (forkhead box L1)
- GSTT4 (glutathione S-transferase theta 4)
- CDH8 (cadherin 8)
- HTR5A (5-hydroxytryptamine receptor 5A)
- CAPG (capping actin protein, gelsolin like)
- EI24 (EI24 autophagy associated transmembrane protein)
- EIF3A (eukaryotic translation initiation factor 3 subunit A)
- NPAT (nuclear protein, coactivator of histone transcription)
- ENDOU (endonuclease, poly(U) specific)
- DKK3 (dickkopf Wnt signaling pathway inhibitor 3)
- BNC2 (basonuclin zinc finger protein 2)
- AKR1C2 (aldo-keto reductase family 1 member C2)
- ADH5 (alcohol dehydrogenase 5 (class III), chi polypeptide)
- CEP83 (centrosomal protein 83)
- CYP1A2 (cytochrome P450 family 1 subfamily A member 2)
- TP53 (tumor protein p53)
- ASCL1 (achaete-scute family bHLH transcription factor 1)
- ERAP1 (endoplasmic reticulum aminopeptidase 1)
- ANXA2P2 (annexin A2 pseudogene 2)
- NR1H2 (nuclear receptor subfamily 1 group H member 2)
- HNRNPH2 (heterogeneous nuclear ribonucleoprotein H2)
- HNRNPDL (heterogeneous nuclear ribonucleoprotein D like)
- CD47 (CD47 molecule)
- GTF2H3 (general transcription factor IIH subunit 3)
- CSF2 (colony stimulating factor 2)
- STK10 (serine/threonine kinase 10)
- ARF4 (ARF GTPase 4)
- DPM2 (dolichyl-phosphate mannosyltransferase subunit 2, regulatory)
- ATP5PF (ATP synthase peripheral stalk subunit F6)
- CALM2 (calmodulin 2)
- EDEM3 (ER degradation enhancing alpha-mannosidase like protein 3)
- PTPRC (protein tyrosine phosphatase receptor type C)
- DUSP22 (dual specificity phosphatase 22)
- AKT1 (AKT serine/threonine kinase 1)
- GNL3L (G protein nucleolar 3 like)
- GFPT1 (glutamine--fructose-6-phosphate transaminase 1)
- FDFT1 (farnesyl-diphosphate farnesyltransferase 1)
- H2BC8 (H2B clustered histone 8)
- TRIM13 (tripartite motif containing 13)
- APOBEC3A (apolipoprotein B mRNA editing enzyme catalytic subunit 3A)
- GDF10 (growth differentiation factor 10)
- FRS2 (fibroblast growth factor receptor substrate 2)
- APOE (apolipoprotein E)
- CLASP2 (cytoplasmic linker associated protein 2)
- ACSBG1 (acyl-CoA synthetase bubblegum family member 1)
- ADAMTS7 (ADAM metallopeptidase with thrombospondin type 1 motif 7)
- TMEM59L (transmembrane protein 59 like)
- APEH (acylaminoacyl-peptide hydrolase)
- PROS1 (protein S)
- H2BC21 (H2B clustered histone 21)
- ELP4 (elongator acetyltransferase complex subunit 4)
- NR2E1 (nuclear receptor subfamily 2 group E member 1)
- FAM163A (family with sequence similarity 163 member A)
- ETV2 (ETS variant transcription factor 2)
- LHCGR (luteinizing hormone/choriogonadotropin receptor)
- BHLHE40 (basic helix-loop-helix family member e40)
- AGFG2 (ArfGAP with FG repeats 2)
- BAIAP2 (BAR/IMD domain containing adaptor protein 2)
- GGCX (gamma-glutamyl carboxylase)
- CDC20 (cell division cycle 20)
- ARHGAP11A (Rho GTPase activating protein 11A)
- NOSIP (nitric oxide synthase interacting protein)
- SH3BP5 (SH3 domain binding protein 5)
- HUS1 (HUS1 checkpoint clamp component)
- CARTPT (CART prepropeptide)
- IQGAP1 (IQ motif containing GTPase activating protein 1)
- GZMK (granzyme K)
- CNOT4 (CCR4-NOT transcription complex subunit 4)
- RAD50 (RAD50 double strand break repair protein)
- RETREG2 (reticulophagy regulator family member 2)
- CYP2R1 (cytochrome P450 family 2 subfamily R member 1)
- RAC2 (Rac family small GTPase 2)
- ADCYAP1 (adenylate cyclase activating polypeptide 1)
- FERMT2 (FERM domain containing kindlin 2)
- DDX18 (DEAD-box helicase 18)
- PCDH1 (protocadherin 1)
- CCR9 (C-C motif chemokine receptor 9)
- ANXA2P1 (annexin A2 pseudogene 1)
- FOXC2 (forkhead box C2)
- PNP (purine nucleoside phosphorylase)
- TAF1A (TATA-box binding protein associated factor, RNA polymerase I subunit A)
- ANK1 (ankyrin 1)
- ACKR4 (atypical chemokine receptor 4)

Down-regulated or lower (271):
AAK1 ABCC6 ABCC8 ABHD2 ACOT13 ACTA1 ACTB ACTN4 ACTR3 ACTR5 ADAM22 ADAM5 ADCY1 ADD3 ADGRA2 ADGRE3 ADGRF5 ADI1 ADRB2 ADSS2 AEBP1 AGGF1 AGXT AKAP8L ALAD
ALOX12 ALOX12B ALOX5 AMBRA1 AMD1 AMH ANKHD1 ANKLE2 ANKRD12 ANKRD13C-DT ANKRD2 ANKRD27 ANKRD36BP2 ANXA2 ANXA3 ANXA5 AP1M2 AP4S1 APAF1 APP APPBP2 ARAP3 ARFGEF2 ARHGAP26 ARHGDIB
ARHGEF10 ARHGEF40 ARIH2 ARL1 ARL6IP4 ARMC8 ARMCX5 ARSB ASB1 ASNS ASTN1 ATM ATN1 ATP2B1 ATP5MJ ATP6AP2 ATP6V0A1 ATP6V1A ATP6V1D ATP8B4 B4GALT4 BABAM2 BACH1 BAD BCAR3
BCKDHB BCL2L1 BCL6 BICC1 BMP3 BOP1 BTD BTN3A1 C2CD2 C7 C8orf44 CACNG1 CACNG2 CALR CAMK2G CASP10 CC2D2B CCDC33 CCL22 CCNK CD33 CD44 CD47 CD6 CD7
CD84 CD86 CDC123 CDC14A CDC16 CDC42EP3 CDH18 CDHR5 CDKL5 CENPA CES3 CETP CHD9 CHKA CHRNA4 CHST3 CIAO3 CIC CIITA CILP CLDN9 CLEC5A CLTC CLTCL1 CNIH1
CNOT4 CNTLN COA1 COL4A6 COL5A1 COX5B COX6A1 CRYBB1 CTNS CTRL CXCL1 CYP2D6 CYP3A43 CYP51A1 DAXX DBN1 DCAKD DDOST DDR1 DEGS1 DENND5A DLX4 DNAAF1 DNAJC4 DOK4
DSP DUSP3 DYNC1H1 EGFR EIF3H EIF4EBP1 EIF4G1 ELF5 ELK4 ELMO1 EMP3 EPHA4 ERG28 ERI2 ETF1 EXT1 FAM215A FERMT2 FGF18 FGFR2 FIRRM FLJ11292 FOLH1 FRAT1 FRAT2
FUBP1 FUT2 FXYD3 GABRA5 GABRG2 GARNL3 GAS7 GATA3 GDF2 GFI1B GIP GK GMIP GML GMPR2 GNA11 GNAO1 GNAS GNB3 GNPDA1 GOLGA7 GORASP2 GPAA1 GPATCH3 GPER1
GPLD1 GPM6A GPR25 GPX7 GRAMD1C GRIA2 GRK3 GSTA1 GTF2A1 GTPBP4 GUCA2B GUCY1A2 H2AC4 H2AC6 H2AC8 H2AZ2 H2BC5 H2BC9 HAMP HGF HNRNPC HOXC4 HPCA HROB IGFBP3
IKBKE IL1B IL27RA ITGB5 JMJD6 KIFBP LAGE3 LRRC41 LSR MACF1 MRM2 MTNR1B MYL9 NENF NPAS1 NPY NRF1 NUSAP1 OXCT1 OXLD1 PEX11A PIP4K2B PNMT PPP1R13B PSME2
PTPN21 PTPRC RPN1 SACK1E SATB1 SGF29 SLC14A2 SLC2A9 SMC4 SNCA TENT5A TFDP1 TIMM10B TIMM17B TOR1A TRAM2 TRIB3 UBE2A USP7 WASF3 ZC2HC1C
